# Markers Of Abducens Nucleus In Pontine Tegmentum PMID22996553

Organism: Homo sapiens
Source: Enrichr library HDSigDB Human 2021
Set type: gene signatures collected for Huntington's disease research
Resource: https://www.hdinhd.org/

Genes (87):
LMAN1L, FSTL4, NKX3-1, HSPB7, CDCA2, MYBPC3, PPP1R1C, CCL11, CYP17A1, CHRNA2, EPPK1, NEFM, ACAN, IQGAP2, CHAT, CARD9, LGI3, PPP1R14C, NEFL, GBE1, LXN, DMKN, CRTAM, CCL13, CELSR1,
TYRP1, TLL1, HSPB3, USH2A, PVALB, UTS2B, CCL8, GPR149, TM6SF1, LRRC38, GEM, RMI2, LCP1, CFAP61, CGA, AIM2, SYNE4, KCND3, LRRC52, PIMREG, CYP24A1, NR0B1, SERPINA1, FABP3, CLN6,
TMEM176B, CALCA, COX7A1, UTRN, PPM1J, TDRD1, CLCN5, LMO1, MNX1, HCN1, RXRG, ZNF367, TMEM176A, SEMA3C, PLA2G3, SPP1, SLC5A7, PDGFD, CKMT2, FMN1, MND1, EPN3, ECEL1, CIDEA, GPNMB,
SLC18A3, TTK, SH3GL2, TCIRG1, IRX6, KCNK1, EIF5A2, CABP7, STK24, SNTG2, LANCL3, IRF6

Study: PMID:22996553
